Gene list: CPC009 VCAP 24H-BRD-K95138506-10.0
Species: Homo sapiens
Database: Enrichr library LINCS L1000 Chem Pert
Set type: genes differentially expressed after treatment with a drug or compound
Resource: https://clue.io/

Up-regulated or higher (124):
- AASS (aminoadipate-semialdehyde synthase)
- ABCA4 (ATP binding cassette subfamily A member 4)
- ABCD3 (ATP binding cassette subfamily D member 3)
- ABL1 (ABL proto-oncogene 1, non-receptor tyrosine kinase)
- ACVR1 (activin A receptor type 1)
- ADH5 (alcohol dehydrogenase 5 (class III), chi polypeptide)
- AKR1C3 (aldo-keto reductase family 1 member C3)
- ALDH18A1 (aldehyde dehydrogenase 18 family member A1)
- ANO1 (anoctamin 1)
- ANO2 (anoctamin 2)
- AP1S1 (adaptor related protein complex 1 subunit sigma 1)
- APC2 (APC regulator of Wnt signaling pathway 2)
- APMAP (adipocyte plasma membrane associated protein)
- APOE (apolipoprotein E)
- APPBP2 (amyloid beta precursor protein binding protein 2)
- ARPP19 (cAMP regulated phosphoprotein 19)
- ASMT (acetylserotonin O-methyltransferase)
- ATG9A (autophagy related 9A)
- ATP11A (ATPase phospholipid transporting 11A)
- ATP5F1D (ATP synthase F1 subunit delta)
- AURKA (aurora kinase A)
- BMP3 (bone morphogenetic protein 3)
- BTN3A2 (butyrophilin subfamily 3 member A2)
- CALU (calumenin)
- CAV2 (caveolin 2)
- CD55 (CD55 molecule (Cromer blood group))
- CDC14B (cell division cycle 14B)
- CDC25B (cell division cycle 25B)
- CERS4 (ceramide synthase 4)
- CHRDL1 (chordin like 1)
- CIZ1 (CDKN1A interacting zinc finger protein 1)
- CLTA (clathrin light chain A)
- COX7C (cytochrome c oxidase subunit 7C)
- CPA2 (carboxypeptidase A2)
- CREB3L1 (cAMP responsive element binding protein 3 like 1)
- CTTN (cortactin)
- CYP4F11 (cytochrome P450 family 4 subfamily F member 11)
- DCAF10 (DDB1 and CUL4 associated factor 10)
- DCAF11 (DDB1 and CUL4 associated factor 11)
- DCK (deoxycytidine kinase)
- DDX28 (DEAD-box helicase 28)
- DFFB (DNA fragmentation factor subunit beta)
- DHRS12 (dehydrogenase/reductase 12)
- DNAJC6 (DnaJ heat shock protein family (Hsp40) member C6)
- EDA2R (ectodysplasin A2 receptor)
- EDDM3B (epididymal protein 3B)
- ENPP1 (ectonucleotide pyrophosphatase/phosphodiesterase 1)
- EPS8L2 (EPS8 signaling adaptor L2)
- ERAL1 (Era like 12S mitochondrial rRNA chaperone 1)
- ERLIN1 (ER lipid raft associated 1)
- FAIM (Fas apoptotic inhibitory molecule)
- FBXL12 (F-box and leucine rich repeat protein 12)
- FLJ42627 (uncharacterized LOC645644)
- GHR (growth hormone receptor)
- GRN (granulin precursor)
- HADHA (hydroxyacyl-CoA dehydrogenase trifunctional multienzyme complex subunit alpha)
- HCG4B (HLA complex group 4B)
- HDC (histidine decarboxylase)
- HEMK1 (HemK methyltransferase 1, mitochondrial release factors N(5)-glutamine)
- HHEX (hematopoietically expressed homeobox)
- HLA-DRA (major histocompatibility complex, class II, DR alpha)
- HOXB8 (homeobox B8)
- HS3ST1 (heparan sulfate-glucosamine 3-sulfotransferase 1)
- IGFBP1 (insulin like growth factor binding protein 1)
- IL6ST (interleukin 6 cytokine family signal transducer)
- IQGAP1 (IQ motif containing GTPase activating protein 1)
- ISL1 (ISL LIM homeobox 1)
- JPT2 (Jupiter microtubule associated homolog 2)
- KIR2DS5 (killer cell immunoglobulin like receptor, two Ig domains and short cytoplasmic tail 5)
- LHCGR (luteinizing hormone/choriogonadotropin receptor)
- LONP2 (lon peptidase 2, peroxisomal)
- LOXL2 (lysyl oxidase like 2)
- LSM14A (LSM14A mRNA processing body assembly factor)
- NFKBIA (NFKB inhibitor alpha)
- NKAPD1 (NKAP domain containing 1)
- NOX4 (NADPH oxidase 4)
- NPY (neuropeptide Y)
- NRF1 (nuclear respiratory factor 1)
- P4HTM (prolyl 4-hydroxylase, transmembrane)
- PAX4 (paired box 4)
- PAX8 (paired box 8)
- PKP3 (plakophilin 3)
- PLCE1 (phospholipase C epsilon 1)
- PLXDC1 (plexin domain containing 1)
- PLXNA1 (plexin A1)
- PPP1R17 (protein phosphatase 1 regulatory subunit 17)
- PSMB8 (proteasome 20S subunit beta 8)
- PTGDR (prostaglandin D2 receptor)
- PTPRC (protein tyrosine phosphatase receptor type C)
- RAD50 (RAD50 double strand break repair protein)
- RAP1GAP (RAP1 GTPase activating protein)
- RBM15B (RNA binding motif protein 15B)
- RENBP (renin binding protein)
- RFX1 (regulatory factor X1)
- RGS5 (regulator of G protein signaling 5)
- RNASEH2A (ribonuclease H2 subunit A)
- RNASET2 (ribonuclease T2)
- RNF19A (ring finger protein 19A, RBR E3 ubiquitin protein ligase)
- SKIC2 (SKI2 subunit of superkiller complex)
- SLC22A1 (solute carrier family 22 member 1)
- SLC2A6 (solute carrier family 2 member 6)
- SLC30A10 (solute carrier family 30 member 10)
- SLC38A7 (solute carrier family 38 member 7)
- SMYD3 (SET and MYND domain containing 3)
- SNCA (synuclein alpha)
- SORBS3 (sorbin and SH3 domain containing 3)
- SPAG7 (sperm associated antigen 7)
- SPP1 (secreted phosphoprotein 1)
- SPPL2B (signal peptide peptidase like 2B)
- SQLE (squalene epoxidase)
- SSTR3 (somatostatin receptor 3)
- STIMATE (STIM activating enhancer)
- SYK (spleen associated tyrosine kinase)
- TANK (TRAF family member associated NFKB activator)
- TBC1D9 (TBC1 domain family member 9)
- TCP11L1 (t-complex 11 like 1)
- TDRD3 (tudor domain containing 3)
- TLCD3A (TLC domain containing 3A)
- TMEM230 (transmembrane protein 230)
- TMEM97 (transmembrane protein 97)
- WASHC3 (WASH complex subunit 3)
- XBP1 (X-box binding protein 1)
- ZC3H7B (zinc finger CCCH-type containing 7B)
- ZWILCH (zwilch kinetochore protein)

Down-regulated or lower (101):
- AAGAB (alpha and gamma adaptin binding protein)
- ABCA8 (ATP binding cassette subfamily A member 8)
- ABHD2 (abhydrolase domain containing 2, acylglycerol lipase)
- ACOT7 (acyl-CoA thioesterase 7)
- ACSL5 (acyl-CoA synthetase long chain family member 5)
- ACSM1 (acyl-CoA synthetase medium chain family member 1)
- ACTB (actin beta)
- AKAP6 (A-kinase anchoring protein 6)
- AKAP9 (A-kinase anchoring protein 9)
- AKR7A3 (aldo-keto reductase family 7 member A3)
- ANKRD36BP2 (ankyrin repeat domain 36B pseudogene 2)
- ANO3 (anoctamin 3)
- ANXA2P3 (annexin A2 pseudogene 3)
- APBA2 (amyloid beta precursor protein binding family A member 2)
- ARHGEF17 (Rho guanine nucleotide exchange factor 17)
- ASB1 (ankyrin repeat and SOCS box containing 1)
- ATP2A3 (ATPase sarcoplasmic/endoplasmic reticulum Ca2+ transporting 3)
- AURKA (aurora kinase A)
- BAD (BCL2 associated agonist of cell death)
- BAX (BCL2 associated X, apoptosis regulator)
- BCKDHB (branched chain keto acid dehydrogenase E1 subunit beta)
- BLNK (B cell linker)
- BLOC1S1 (biogenesis of lysosomal organelles complex 1 subunit 1)
- CABIN1 (calcineurin binding protein 1)
- CADM3 (cell adhesion molecule 3)
- CALM3 (calmodulin 3)
- CAPN2 (calpain 2)
- CAPNS1 (calpain small subunit 1)
- CASP2 (caspase 2)
- CBLB (Cbl proto-oncogene B)
- CCNF (cyclin F)
- CD80 (CD80 molecule)
- CD86 (CD86 molecule)
- CHIC2 (cysteine rich hydrophobic domain 2)
- CISD1 (CDGSH iron sulfur domain 1)
- CLINT1 (clathrin interactor 1)
- CROCCP3 (CROCC pseudogene 3)
- CTAG2 (cancer/testis antigen 2)
- CYB5B (cytochrome b5 type B)
- CYP1A1 (cytochrome P450 family 1 subfamily A member 1)
- DAXX (death domain associated protein)
- DCAF6 (DDB1 and CUL4 associated factor 6)
- DICER1 (dicer 1, ribonuclease III)
- DPP6 (dipeptidyl peptidase like 6)
- DUSP4 (dual specificity phosphatase 4)
- EDA (ectodysplasin A)
- EID1 (EP300 interacting inhibitor of differentiation 1)
- ELF4 (E74 like ETS transcription factor 4)
- EXTL3 (exostosin like glycosyltransferase 3)
- FAM171A1 (family with sequence similarity 171 member A1)
- FBN2 (fibrillin 2)
- FCGR2C (Fc gamma receptor IIc (gene/pseudogene))
- FER1L4 (fer-1 like family member 4 (pseudogene))
- FKBP4 (FKBP prolyl isomerase 4)
- FLNB (filamin B)
- FOXA2 (forkhead box A2)
- FOXD2 (forkhead box D2)
- GABRQ (gamma-aminobutyric acid type A receptor subunit theta)
- GAD1 (glutamate decarboxylase 1)
- GATA2 (GATA binding protein 2)
- GCAT (glycine C-acetyltransferase)
- GNA11 (G protein subunit alpha 11)
- GNG5 (G protein subunit gamma 5)
- GOLGA6A (golgin A6 family member A)
- H2BC8 (H2B clustered histone 8)
- HDGFL3 (HDGF like 3)
- HESX1 (HESX homeobox 1)
- HNRNPH2 (heterogeneous nuclear ribonucleoprotein H2)
- HSF1 (heat shock transcription factor 1)
- IFI44L (interferon induced protein 44 like)
- IGSF3 (immunoglobulin superfamily member 3)
- ITGB5 (integrin subunit beta 5)
- JADE2 (jade family PHD finger 2)
- KCNK15 (potassium two pore domain channel subfamily K member 15)
- MAPKAPK2 (MAPK activated protein kinase 2)
- ME2 (malic enzyme 2)
- MRPL19 (mitochondrial ribosomal protein L19)
- NGRN (neugrin, neurite outgrowth associated)
- NIBAN1 (niban apoptosis regulator 1)
- NPC1 (NPC intracellular cholesterol transporter 1)
- NPY4R (neuropeptide Y receptor Y4)
- NRIP1 (nuclear receptor interacting protein 1)
- NUS1P3 (NUS1 pseudogene 3)
- OXCT1 (3-oxoacid CoA-transferase 1)
- PAICS (phosphoribosylaminoimidazole carboxylase and phosphoribosylaminoimidazolesuccinocarboxamide synthase)
- PROS1 (protein S)
- QTMAN (queuosine-tRNA mannosyltransferase)
- RECK (reversion inducing cysteine rich protein with kazal motifs)
- RGS10 (regulator of G protein signaling 10)
- SLC25A46 (solute carrier family 25 member 46)
- SLF2 (SMC5/6 complex localization factor 2)
- SMNDC1 (survival motor neuron domain containing 1)
- TLE1 (TLE family member 1, transcriptional corepressor)
- TLR4 (toll like receptor 4)
- TMEM242 (transmembrane protein 242)
- UBE3B (ubiquitin protein ligase E3B)
- UBE3C (ubiquitin protein ligase E3C)
- VAT1 (vesicle amine transport 1)
- WNT6 (Wnt family member 6)
- ZMYM2 (zinc finger MYM-type containing 2)
- ZNF148 (zinc finger protein 148)
